# dimenhydrinate-6352

Organism: Homo sapiens
Source: Harmonizome dataset CMAP Signatures of Differentially Expressed Genes for Small Molecules
Set type: small molecule perturbation
Association: gene-small molecule associations by differential expression of gene following small molecule perturbation
Measurement: gene expression by microarray

Increased expression (99):
VAV3, MAP2K7, CFAP410, UPF3A, YWHAH-AS1, BTRC, IFT122, ALDH4A1, SAYSD1, TAF4B, G3BP1, BOLA1, PDE4DIP, LAIR1, BTD, SEMA4G, SIDT2, MRTFA, TEF, ANKLE2, CD82, LY6G5C, POM121, CDKN1C, PLD1,
PRKAR1B, CD34, GADD45GIP1, PLAA, CACNA1A, NF2, ZER1, AIM2, SERHL2, ADORA1, EMP1, DHRS12, YOD1, XRCC4, ATAT1, ART1, CNOT4, IL11, PIP5K1A, PDK3, NEB, PTN, PLCG1, PHF20, ST3GAL5,
RIN3, PI4K2A, HSDL2, MSL3, H1-3, NRP2, SMAD7, SHMT1, ERC2-IT1, NOP16, RAB3B, CTNND2, KPNA6, SCN1B, PTPN21, CYLD, POLR2J4, LAMC2, LRRN3, DCAKD, TNN, SLC9A5, HOXC10, FAAP100, UBQLN4,
KCNJ5, RABEP1, A4GNT, APOLD1, VARS1, CD79B, CRTC1, TGFB2, PPIL2, METTL16, MXD4, EFNA3, EGFR, VIPR2, SZRD1, NUMA1, BAZ1B, KCNAB1, UBE4B, PDGFRA, CACNG4, SMAD6, E2F4, GAD2

Decreased expression (96):
AKT1, ALKBH4, APLP1, ARHGEF5, ARMCX2, BATF3, BCL11B, BCL9, C1R, C8ORF60, CCDC69, CDH3, CLEC2B, CPEB1, CRELD1, CRISPLD2, DCAF4, DECR2, EFL1, EGF, EN2, ERMAP, FA2H, FAM186A, FBXL6,
FCGRT, FOXA1, GPR39, H2AC14, HOMER2, HOXB9, HOXC4, HOXC8, HYI, IL11RA, ITGA10, KDM4D, KDM5C, LAMA5, LRFN4, LRP3, LRRC37A3, LRRC8E, LYPD1, MAP3K20, MAPK12, MBIP, MBTD1, MYOZ3, NBAS,
NDRG4, NR1H3, NXPE3, OR7E156P, OTUB2, PACSIN3, PC, PCSK7, PDE12, PEX26, PHLDA3, PIGL, PIGZ, POMT2, RAB3IL1, RNF31, RUSC2, SCPEP1, SERPINH1, SH3TC2, SHROOM2, SLC35C1, SLC46A3, SLITRK5, STX1A,
SYTL2, THOC6, TIMM17B, TM7SF2, TMEM121, TMEM209, TMEM8B, TPCN1, TRIM58, TRIM66, UBTD1, WDR46, YIPF1, ZMAT5, ZNF350, ZNF408, ZNF668, ZNF747, ZNF768, ZNF862, ZXDC
